Set: Genes Down-Regulated In Pvalb/Th-expressing Interneurons Of R6/2 Vs WT PMID32681824
Species: Mus musculus
Database: Enrichr library HDSigDB Mouse 2021
Study: PMID:32681824
Set type: gene signatures collected for Huntington's disease research
Resource: https://www.hdinhd.org/

Genes (404):
Iqsec1, Pcsk2, Ppp1r16b, Ppp1r12b, Rai2, Bach2, Hunk, Arhgap5, Lgi1, Tmem131l, Kcnab1, Cadps, Mical2, Cnr1, Il1rapl2, Prkcb, Tmeff2, Msra, Grk3, Kit, Spire1, Krt222, Foxn3, Ankrd24, Scn4b,
Xylt1, Adamts17, Grin2a, Cemip, Abat, Camta1, Setbp1, Ssbp4, Cacna1a, Mpc1, Snap25, Iqsec3, Thsd4, Ghr, Ralgapa2, Plxna2, Abtb2, Srcin1, Nek7, Cntnap4, Ssbp2, Fus, Atp6v0b, Robo2, Trafd1,
Igf2bp3, Hs6st3, Nav2, Osbpl8, Ctnna1, Kcnip1, Mical3, Vstm2a, Rsrp1, Tm6sf1, Sobp, Pde8b, Ptprs, Opcml, Pmepa1, Hivep2, Sh3kbp1, Stard9, Spock3, Mdga2, Atp2b2, Sptb, Adra1a, Glp2r, Gsdme,
Ppp1cc, Limch1, Fgf13, Adcy8, Ttc39c, Enox1, Fut8, Necab1, Aak1, Ppfia4, Zmiz1, Mtcl1, Kcnc1, C1qtnf4, Tmem132d, Kifc2, Skp2, Flrt3, Igsf11, Col23a1, Ncald, Fhit, Stmn3, Asap1, Pde3a,
Ammecr1, Celf4, Gad2, Cntn3, Cit, Vwc2, Ptprm, Ctnna3, Pcsk6, Tspan5, Srgap2, Elmo1, Csmd1, Kcnip4, Erc2, Pknox2, Penk, Rgs7bp, Kcnq5, Camk2a, Slc6a1, Amph, Zeb2, Ndrg4, Mef2a,
Kazn, Msi2, Sorbs1, Kcnq3, Hapln1, Mettl23, Coro2b, Pxylp1, Matk, Grin1, Nebl, Galnt14, Asic2, Cpeb2, Pank1, Wwox, Srrm4, Frmpd3, Efna5, Apba1, Rph3a, Negr1, Lekr1, Nol4l, Sorcs1,
Cdh13, Dgkd, Tmem126a, Vwc2l, Olfm1, Tmem164, Ablim2, Nmnat2, Mtus2, Synpr, Camk1d, Dclk1, Slc4a4, Ptprn2, Grip1, Plcl1, Lrrtm3, Cdh20, Gabrg3, Ptprg, Gsg1l, Grm3, Gpr176, Ntrk2, Kcnh1,
Stxbp5l, Lysmd4, Large1, Spag5, Nfib, Tenm2, Erbb4, Srsf2, Thsd7a, Frmd5, Nwd2, Itga5, Cux2, Elmod1, Gas7, Rbfox3, Pde4dip, Gria1, Slc2a13, Tspan7, Srrm2, Scg2, Nrsn1, Sox6, Mgll,
Oxct1, Atrnl1, Pde10a, Robo1, Pitpnc1, Dlg2, Zmynd8, Egfr, Sycp2, Ypel2, Prkce, Csgalnact1, Kcnmb2, Ldlrad4, Sergef, Pitpnm3, Kcnma1, Zmat4, Lamb1, Fndc1, Gabrd, Dscaml1, Gabbr2, Taf7l2, Crtac1,
Pcdh15, Grem2, Sox5, Gon4l, Hivep3, Kcnd3, Klhl32, Pacsin1, Lrrtm4, Chd7, Socs2, Olfm2, Slc1a3, Gria4, Oxr1, Hs3st4, Cspg5, Sphkap, Slc24a2, Lsamp, Cacna1d, Pde9a, Cacna2d2, Atxn1, Tiam1,
Sec14l1, Vsnl1, Grm1, Arpp21, Plcb1, Rims4, Cerk, Kctd8, Fam110b, Matn2, Auts2, Megf11, Ank1, Nrxn3, Sipa1l2, Adcy1, Dlgap2, Dgkg, Maf, Klhl29, Csmd2, Edil3, Dpp6, Atp2b1, Ttc14,
Peg3, Pla2g3, Gnas, Rapgef5, Epha4, Slc24a3, Rnf144b, Lama3, Camk1, Lrrc8b, Lrrc4, Hs3st2, Dpf3, Luzp2, Osbpl3, Plxna4, Adam23, Pkp4, Epo, Slc9a9, Tcf4, Nrcam, Man1c1, Cttnbp2, Ldlrad3,
Kansl1l, Ppm1l, Sgk1, Cdh22, Celf2, Eml5, Rbms3, Zbtb16, Slc12a5, Akap11, Cntnap3, Clstn3, Prickle2, Thrb, Arnt2, St18, Osbpl10, Clstn2, Tle2, Sptan1, Nlk, Galnt17, Cpeb4, Las1l, Akap7,
Pitpna, Mkx, Srgap3, Col19a1, Kalrn, Tmod1, Myo1e, Unc5c, Nox1, Dab1, Fstl4, Etv1, Ajap1, Epb41l1, Farp1, Tango2, Rab3c, Dennd2a, Sema5a, Alk, Cyria, Prox1, Elavl2, Clmp, Gpc3,
Bcl11b, Cacna1c, Lgr5, Spock1, Cntn5, St8sia4, Kirrel3, Runx2, Astn2, Gpr83, Trps1, Parm1, Me3, Frmpd4, Nxph1, Afap1, Xkr4, Galntl6, Caln1, Pld5, Syn2, Kctd16, Ubash3b, Chl1, Pcp4,
Frmd3, Abr, Prkca, Pam, Eepd1, Sh3rf3, Gad1, Trio, Utrn, Sparcl1, Cacna2d3, Moxd1, Metap1d, Tbc1d30, Jam2, Mrc2, Dpp10, Dlgap1, Kcnn2, Rbfox1, Tmem108, Myrip, Sgcz, Macrod1, Tmem191,
Myt1l, Aff3, Trpc6, Chrm2
